Organism: Homo sapiens
Source: Enrichr library L1000 Kinase and GPCR Perturbations
Set type: genes differentially expressed after knockdown, knockout, mutation or overexpression of the named gene
Resource: https://clue.io/

Up-regulated or higher (300):
AAMP, ABCC8, ACOX3, ACSM1, ACTR10, ADAMTS13, ADAMTS7, ADCK2, ADH6, AFG2B, AGGF1, AGK, AKAP13, ALK, ANGEL1, ANKH, ANKMY1, ARFGEF2, ATF6, ATG10, ATP10B, AVPR1B, BAIAP3, BIN3-IT1, BPNT2,
BRF1, BRINP2, C16orf95, C22orf31, CACFD1, CACNA1B, CAMSAP1, CASP3, CASP6, CBLB, CCDC186, CCNJL, CCT8L2, CDK5R1, CEBPA, CEBPZ, CELSR3, CIB2, CLCN2, CLEC16A, CLPX, COL4A1, COL8A1, COLQ, CPT2,
CRISP1, CRYBB2, CYSLTR2, DALRD3, DDO, DDX49, DDX51, DEFB126, DHX34, DLX4, DNAAF5, DNAAF8, DNMT1, DUS2, E2F1, EDEM1, EEF1AKMT2, EEF2KMT, EFNB1, EGF, EHMT1, EIF4EBP2, EIF4G1, ELAC1, ESRRA,
ESRRB, EXOSC2, FAHD2A, FAM182B, FAM90A1, FANCA, FARS2, FBXL18, FBXL4, FCGR3B, FEZF2, FN3KRP, FOXA2, FRAT2, FRMD1, GABRA6, GALR2, GART, GDAP1L1, GEMIN2, GEMIN7, GFM1, GGCX, GGTLC2, GK2,
GLE1, GPR135, GPR25, GPR35, GPR39, GPX5, GRIK5, GRK4, GRM1, GRM8, GUCY2C, HCRTR2, HERC1, HMGN4, HS3ST3B1, HTR7, HTR7P1, ICAM1, IGHG1, IL5RA, INPP4A, INSL6, ITGA10, ITPKC, JPH2,
KCTD20, KIAA0087, KIF25-AS1, KIR2DL2, KLF17P1, KLHL29, KLK15, KNTC1, KRT19P2, KRT32, LCMT2, LEMD3, LFNG, LHX5, LILRA5, LIMK2, LOC100130331, LOC100287590, LOC100506571, LOC220077, LOC440792, LRRC3, LRRN2, LY6G6D, LY6G6E,
LYPLA2, LYPLA2P1, MAFB, MAGEB4, MAP2K5, MAP3K13, MAP3K9, MAP4K1, MAPK11, MAST1, MAT2A, MBL1P, MBNL2, MC3R, MCF2, MKRN7P, MPIG6B, MRM1, MUC1, MUC7, MYCNOS, MYO1A, MYO7B, MYOM1, NAPG,
NASP, NCR1, NDOR1, NDST4, NDUFB7, NENF, NEURL1, NEUROG1, NEUROG3, NFS1, NOX3, NPBWR2, NPHP4, NPVF, NR1I2, NR2C2, NR2F6, NRTN, NUCLEOLIN, NXF2, ONECUT1, OR10H3, OR7A17, OXCT2, PAN2,
PCBP3, PCDHA10, PCSK6, PDE6G, PDHA2, PGAP2, PHAF1, PIAS4, PIGF, PIWIL2, PMFBP1, PPARA, PPIAL4A, PPP4R4, PRKCG, PRM2, PRUNE1, PSD4, PSEN2, PSKH1, PSMD1, PSMD2, PSPN, QRICH1, RAB11FIP2,
RAD17, RAD51AP1, RAI1, RALGPS1, RCE1, REG3A, REM1, RFC1, RHBDL1, RHEB, RIBC2, RIPPLY3, RNASEL, RPAP1, RPGRIP1, RPL37, RPL9, S1PR2, SAFB, SBF1, SCAPER, SEMA4F, SETDB1, SFT2D2, SH3BP2,
SIRT7, SLC12A4, SLC49A3, SLC6A11, SMARCAL1, SNTG2, SOS2, SPAG11A, SPAG11B, SPPL2B, SPTBN4, SULT1B1, TBC1D30, TBL1Y, TBX4, TK2, TMEM39B, TNFAIP1, TONSL, TOP3A, TPSG1, TPT1, TRAIP, TRMT11, TSGA10,
TTC12, TTLL5, TTPA, TUBA8, TUBGCP4, UBC, UBE2D2, UBFD1, UCN, UGGT1, URB1, USP29, USP46, UTP25, VPS26C, WASL, WDR55, WDR59, WRNIP1, ZBTB40, ZBTB7A, ZCCHC14, ZMYND10, ZNF205-AS1, ZNF287

Down-regulated or lower (300):
AAAS, ACKR5, ADAM12, AGTPBP1, ALDOAP2, ALG13, ANXA2P1, ANXA2P3, APBA1, APC, ARHGAP24, ARHGAP6, ARHGDIG, ARHGEF1, ARL4D, ARMC8, ARSJ, ATP2C1, AVL9, BAD, BCAN, BNIP2, BTBD7, BTN2A3P, C13ORF41,
CCDC144A, CCDC82, CCRL2, CD24, CD44, CDK3, CDY1, CEP97, CHD9, CHRNA6, CHRNB3, CHRNB4, CLSTN1, CNGB3, CNPY4, COIL, CPSF1, CRCP, CRY2, CRYBA1, CRYBB2P1, CRYGB, CTAGE1, CYLC1, CYP2A13,
DAAM2, DDAH1, DLG4, DMC1, DMWD, DNAJB12, DNAJC2, DNM1, DOCK6, DPF1, DSCAM, DUSP3, EED, EFNA5, EFR3B, EHMT2, EIF5A2, ENDOU, ERC2-IT1, ERICH1, EVPL, EXOC7, FABP2, FAM186A, FAM204A,
FBXO42, FBXW4, FCGR1A, FDX1, FER1L4, FGF22, FGF23, FKBP9, FLT3LG, FRAS1, GADD45GIP1, GATAD1, GNAI3, GNL3LP1, GNRH1, GPATCH1, GPR31, GPR52, GPR65, GTF2E2, GUCY1A2, GUCY1B2, H1-6, H2AX, H2BC13,
H2BC3, H4C6, HACD3, HCFC1R1, HDAC7, HERC3, HIVEP3, HMGXB4, HOXD10, HOXD11, HRH4, HUWE1, ID2B, IDH3G, IFNA6, IGFBP7, IGH, IL17A, IL2, IL26, IL5, INTS12, IRS2, ITGB1BP1, KCNA2,
KCNA4, KCNC2, KCNIP2, KDM8, KIAA1654, KIF1C, KIF20B, KIF23, KIR3DX1, KNL1, KRT38, LARP7, LOC100131298, LOC100287483, LOC100294145, LOC100505960, LOC100506935, LOC100507164, LOC145678, LPAL2, LRFN4, LRRC14, LRRC40, LRRC47, LSR,
MAGOH, MAGOH2P, MAPK8, MCF2L2, MINK1, MITF, MLL4, MMP25, MMP27, MRPS11, MRPS18C, MSH4, MSX2, MTMR6, MTNAP1, MTNR1B, MTRF1L, MYF5, MYL6, MYO5A, NAA16, NABP1, NAGLU, NDUFA9, NGDN,
NIN, NMT1, NOS1, NPFFR1, NR2F1, NRF1, NSUN7, NT5C, NTF3, NUDT7, NUS1P3, OPRM1, OR10C1, OR1A1, OR52A1, OR7C1, OR7E24, OTUD7B, PADI4, PAK4, PAPPA2, PAX2, PDZD7, PFN1, PHF1,
PHF24, PHLPP2, PIN1P1, PKD2L2, PKNOX2, PLCB1, POU6F1, PPEF2, PPIEL, PRAMEF11, PRDM2, PRKACG, PRKN, PROZ, PRY, PSD, PSG1, PSG2, PSG3, PTCH1, PTPRA, PYGB, RAB3IL1, RARS2, RBM34,
RBM48, RGS7, RNF24, RRN3P1, RXFP3, SAA3P, SAP30BP, SCN10A, SCN1B, SEMA6C, SETD4, SIM1, SIRPB1, SLC13A4, SLC14A2, SLC35F6, SLC39A2, SLC4A5, SLC7A10, SMG6, SNAI1, SNAPC3, SNTB2, SPTLC3, SSTR5,
STAMBPL1, STIM1, STUB1, SUPT4H1, SYNE3, SYPL1, TACR1, TAFAZZIN, TAPT1, TAS2R7, TBX6, TCF25, TCP11L1, TDRD1, TFPT, TIMP1, TLE6, TMPRSS2, TNFSF12, TNXB, TRBC2, TRMT44, TRPC3, TSBP1, TTLL3,
TUBD1, TUBG2, UBE2A, USP49, VEZT, VPS53, VSX1, WNT8B, YAF2, YBX3, ZDHHC17, ZIC4, ZNF132, ZNF208, ZNF254, ZNF358, ZNF391, ZNF41, ZNF480, ZNF518A, ZNF549, ZNF613, ZNF76, ZSWIM8, ZXDB

Set: PRKCE knockdown 96h HA1E
